LJP005 MCF10A 24H-GDC-0980-3.33
Homo sapiens, Enrichr library LINCS L1000 Chem Pert

Set type: genes differentially expressed after treatment with a drug or compound
Resource: https://clue.io/

Up-regulated or higher (114):
ANK3, VCAN, DKK3, KLHL24, FEZ1, TXNIP, RNASE6, IGFBP7, RELN, ASPN, SLC38A1, AREG, SOX4, GBP2, YPEL5, IGBP1, PDGFC, SYNE2, PNRC1, EFEMP1, FN1, SULF1, IQGAP1, MAN2A1, TRAC,
ZNF277, MXRA5, PDCD4, BTG1, CDKN1B, ITGA10, MDFIC, IRF9, LBH, EGFR, TSC22D3, PIK3IP1, ENTPD1, TRD, LXN, H2AC6, HLA-DQA1, ZBTB16, PLCB4, COL2A1, IFITM1, NAV2, RBKS, CBLB, TPP1,
ZNF91, ACKR3, LDOC1, CST1, ITGBL1, NPC1, EFEMP2, CITED2, COL18A1, PECAM1, SELENBP1, CHI3L1, COL9A2, CCNG2, PDLIM1, FBLN1, F2R, RUNX1T1, RGS10, SOD2, BNIP3L, PTK2B, HBP1, LRRC1, FOXO3,
SRPX, KLF9, SEMA3C, STC1, GLUL, DCN, ADH1B, COL10A1, ITGB2, MINDY1, ADA2, SAT1, CXCR4, ASMTL, TLE2, TFPI2, TMT1A, ELMO1, IL6ST, PLVAP, GAA, AQP1, CFD, EAPP, NT5E,
FHL1, SH3BGRL, IDS, FILIP1L, KCNMA1, COL8A2, MARCHF2, LTBP1, LTBP2, APOD, GSN, PLEKHF2, SERPINF1, CD4

Down-regulated or lower (88):
FEN1, TMX2, PSME3, PHGDH, PNP, TYMS, CSE1L, CDC6, QDPR, KRT5, POLR3G, PARP2, DPH2, SRSF7, CXCL8, MCM6, FOSL1, NPM3, PHLDA2, MELK, CDK1, SFN, TACSTD2, MCM10, DDX39A,
LBR, MLLT11, IARS1, HSPD1, SLIRP, ALDH1A3, TRIP13, CCNA2, DTL, NPY, LSM4, TFRC, PRPS1, S100A2, PSAT1, EZH2, IL1RN, CD24, SDC1, VRK1, KIF20A, PUM3, CDC20, MCM2, UBE2S,
SUB1, POLE2, DNAJA1, TUBG1, MYBPC1, TCN1, HSPA14, TSPAN8, ZWINT, PIK3C2B, PHLDA1, CYB561, RRM2, MALL, SLPI, KAZN, NEFH, MCM4, GINS1, TSPAN13, RANBP1, ELAVL1, NUP205, GINS2, NCAPG2,
SCARB1, STOML2, ABCE1, SRSF3, CCT5, PCNA, SCEL, ATP1B1, CDC25A, NAV3, ASNS, SKP2, ILF2
